AC-67-PZ77_0.1uM
Homo sapiens, Harmonizome dataset NIBR DRUG-seq U2OS MoA Box Gene Expression Profiles

Dose=0.1uM, Lorlatinib, inhibitor of ALK targeting ALK, ROS1 (Novartis, 71731823)

Link: https://pubchem.ncbi.nlm.nih.gov/compound/71731823
Set type: drug perturbation
Association: gene-drug perturbation associations by differential expression of gene following drug perturbation
Measurement: gene expression by RNA-seq

Increased expression (4):
- ARF6 (ARF GTPase 6)
- LGALS3BP (galectin 3 binding protein)
- ANXA2 (annexin A2)
- RPL11 (ribosomal protein L11)

Decreased expression (6):
- UBA52 (ubiquitin A-52 residue ribosomal protein fusion product 1)
- RPS15 (ribosomal protein S15)
- FTL (ferritin light chain)
- ERGIC3 (ERGIC and golgi 3)
- NME1-NME2 (NME1-NME2 readthrough)
- ROMO1 (reactive oxygen species modulator 1)
